# CPC020 VCAP 6H-vorinostat-10.0

Organism: Homo sapiens
Source: Enrichr library LINCS L1000 Chem Pert
Set type: genes differentially expressed after treatment with a drug or compound
Resource: https://clue.io/

Up-regulated or higher (163):
LEPR, COL18A1, CCDC144A, DMTN, APBA1, ABCA6, DR1, DCLK1, CDKN2A, ATP6V0A2, EPCAM, NOTCH1, NFKBIA, ACOT11, ATAD2, GOLGA1, DDX52, PLEKHJ1, CXCL5, NPY, BBIP1, AKR1C2, COCH, TLL2, CA5BP1,
NEU2, E2F3, ALMS1, PPP1R3D, HLA-DRA, DSC2, MVP, MPIG6B, CD1B, GNAI3, ADCYAP1, TMEM230, DHRS12, C1orf35, NFIB, HSPH1, OTUB1, CDC14B, HTT, MELK, GADD45A, EPS8L1, CD2BP2, AKR1C3, COPS7B,
ARHGAP11A, CFH, C10orf95, KLK13, CYP2D6, ALAS1, RAB3GAP2, ABCA5, ETV2, SLC35F6, GNG12, CGREF1, EXOC7, MAPKAPK5, APLNR, CEP85, CD8B, PLS1, CALCRL, P4HTM, FGG, EPHA3, PTPRC, LAMA3, APIP,
COQ8A, FOSL2, PRCP, ZNF586, NRF1, SPAG7, BAP1, CACNG5, RASA1, GTF2E2, ADD3, C11orf71, EDA, ARL4C, ARHGEF18, TM9SF3, STK10, APOE, ANK1, WT1, ADAMTS7, STUM, AKAP17A, ARHGAP28, DPT,
LDHC, VWA7, ALAD, ALDOB, CCDC59, C6orf62, AMDHD2, GHR, PAGR1, CA12, NPM1, CCKBR, COPS8, C1QB, CD1A, PRDM16, COL1A1, RETREG2, CD44, GLI2, SLC37A4, GNAQ, RMC1, PRPH, PPIL2,
EDEM2, ADH5, AAK1, DNAH3, PTPRF, CTAGE11P, CCR9, BEST2, MAP3K4, DNMT3L, IKBKE, C1QA, ISOC1, APMAP, CXCL3, EPB41L1, H2AX, PRKCQ, ACRV1, BMP15, NPTN, DYNC1LI1, ANKRA2, ENPP1, ETAA1,
AHCYL2, DPM2, AURKA, HOXB9, ARID1A, CACNA1D, CCR1, MRPL33, LAP3, ABCC8, ACKR4, CCT8, HES1

Down-regulated or lower (115):
- DMAC2L (distal membrane arm assembly component 2 like)
- ATRX (ATRX chromatin remodeler)
- RFX5 (regulatory factor X5)
- PKLR (pyruvate kinase L/R)
- CACNA1E (calcium voltage-gated channel subunit alpha1 E)
- VPS72 (vacuolar protein sorting 72 homolog)
- KCNJ14 (potassium inwardly rectifying channel subfamily J member 14)
- NUP93 (nucleoporin 93)
- EIF3G (eukaryotic translation initiation factor 3 subunit G)
- MAPKAPK2 (MAPK activated protein kinase 2)
- SLC25A46 (solute carrier family 25 member 46)
- EHBP1 (EH domain binding protein 1)
- BBIP1 (BBSome interacting protein 1)
- HRH3 (histamine receptor H3)
- PAFAH1B1 (platelet activating factor acetylhydrolase 1b regulatory subunit 1)
- CROCC (ciliary rootlet coiled-coil, rootletin)
- ACVR1 (activin A receptor type 1)
- SMNDC1 (survival motor neuron domain containing 1)
- ARHGAP44 (Rho GTPase activating protein 44)
- PMM2 (phosphomannomutase 2)
- CDC14A (cell division cycle 14A)
- DAXX (death domain associated protein)
- GUCA2A (guanylate cyclase activator 2A)
- CAMK2G (calcium/calmodulin dependent protein kinase II gamma)
- CHD3 (chromodomain helicase DNA binding protein 3)
- NPAT (nuclear protein, coactivator of histone transcription)
- COLGALT2 (collagen beta(1-O)galactosyltransferase 2)
- BGN (biglycan)
- SPATA6 (spermatogenesis associated 6)
- HNRNPA3P1 (heterogeneous nuclear ribonucleoprotein A3 pseudogene 1)
- SCAND1 (SCAN domain containing 1)
- COMMD9 (COMM domain containing 9)
- PDE4DIP (phosphodiesterase 4D interacting protein)
- ATP2A3 (ATPase sarcoplasmic/endoplasmic reticulum Ca2+ transporting 3)
- HSF4 (heat shock transcription factor 4)
- GPR137 (G protein-coupled receptor 137)
- TRAPPC6A (trafficking protein particle complex subunit 6A)
- BUB1 (BUB1 mitotic checkpoint serine/threonine kinase)
- AKT1 (AKT serine/threonine kinase 1)
- BAZ2A (bromodomain adjacent to zinc finger domain 2A)
- RPL18 (ribosomal protein L18)
- HILPDA (hypoxia inducible lipid droplet associated)
- FGFR2 (fibroblast growth factor receptor 2)
- APAF1 (apoptotic peptidase activating factor 1)
- ACSL5 (acyl-CoA synthetase long chain family member 5)
- BRCA2 (BRCA2 DNA repair associated)
- CASP3 (caspase 3)
- DSP (desmoplakin)
- DDX3X (DEAD-box helicase 3 X-linked)
- EED (embryonic ectoderm development)
- DUSP4 (dual specificity phosphatase 4)
- MYL9 (myosin light chain 9)
- ELK4 (ETS transcription factor ELK4)
- CACNA1G (calcium voltage-gated channel subunit alpha1 G)
- DENND3 (DENN domain containing 3)
- RECK (reversion inducing cysteine rich protein with kazal motifs)
- STC1 (stanniocalcin 1)
- ALX3 (ALX homeobox 3)
- ASGR1 (asialoglycoprotein receptor 1)
- HR44
- SIKE1 (suppressor of IKBKE 1)
- GPR161 (G protein-coupled receptor 161)
- PRR15L (proline rich 15 like)
- HLA-DMA (major histocompatibility complex, class II, DM alpha)
- GAPDH (glyceraldehyde-3-phosphate dehydrogenase)
- ACTR5 (actin related protein 5)
- HMGN4 (high mobility group nucleosomal binding domain 4)
- SHB (SH2 domain containing adaptor protein B)
- EIF1 (eukaryotic translation initiation factor 1)
- CSPG5 (chondroitin sulfate proteoglycan 5)
- CASP6 (caspase 6)
- LYRM1 (LYR motif containing 1)
- PCLAF (PCNA clamp associated factor)
- DFFA (DNA fragmentation factor subunit alpha)
- GMDS (GDP-mannose 4,6-dehydratase)
- CRLF2 (cytokine receptor like factor 2)
- LINC01565 (long independently transcribed non-coding RNA 1565)
- ARMH3 (armadillo like helical domain containing 3)
- COA1 (cytochrome c oxidase assembly factor 1)
- CYP1A2 (cytochrome P450 family 1 subfamily A member 2)
- ACSBG1 (acyl-CoA synthetase bubblegum family member 1)
- ASB9 (ankyrin repeat and SOCS box containing 9)
- TUBB6 (tubulin beta 6 class V)
- CYP2A7P1 (cytochrome P450 family 2 subfamily A member 7 pseudogene 1)
- DKK3 (dickkopf Wnt signaling pathway inhibitor 3)
- NOSIP (nitric oxide synthase interacting protein)
- JPT2 (Jupiter microtubule associated homolog 2)
- RREB1 (ras responsive element binding protein 1)
- CADM4 (cell adhesion molecule 4)
- ACTR2 (actin related protein 2)
- CEP135 (centrosomal protein 135)
- PRDX6 (peroxiredoxin 6)
- METRN (meteorin, glial cell differentiation regulator)
- FERMT2 (FERM domain containing kindlin 2)
- DKK4 (dickkopf Wnt signaling pathway inhibitor 4)
- KCNJ13 (potassium inwardly rectifying channel subfamily J member 13)
- PLXNA1 (plexin A1)
- BPHL (biphenyl hydrolase like)
- HRC (histidine rich calcium binding protein)
- CDV3 (CDV3 homolog)
- CTNND1 (catenin delta 1)
- MYO1F (myosin IF)
- SPTAN1 (spectrin alpha, non-erythrocytic 1)
- ASPN (asporin)
- NUS1P3 (NUS1 pseudogene 3)
- CR2 (complement C3d receptor 2)
- GABPA (GA binding protein transcription factor subunit alpha)
- OXCT1 (3-oxoacid CoA-transferase 1)
- PNPLA2 (patatin like domain 2, triacylglycerol lipase)
- CDKN2D (cyclin dependent kinase inhibitor 2D)
- RRP1B (ribosomal RNA processing 1B)
- HNRNPH3 (heterogeneous nuclear ribonucleoprotein H3)
- DNAJC4 (DnaJ heat shock protein family (Hsp40) member C4)
- NUP210 (nucleoporin 210)
- ZNF207 (zinc finger protein 207)
